Organism: Homo sapiens
Source: Enrichr library LINCS L1000 Chem Pert
Set type: genes differentially expressed after treatment with a drug or compound
Resource: https://clue.io/

Up-regulated or higher (115):
- ABHD4 (abhydrolase domain containing 4, N-acyl phospholipase B)
- ABHD5 (abhydrolase domain containing 5, lysophosphatidic acid acyltransferase)
- ACOT7 (acyl-CoA thioesterase 7)
- ACOX1 (acyl-CoA oxidase 1)
- ACTN2 (actinin alpha 2)
- ADAM10 (ADAM metallopeptidase domain 10)
- ADH5 (alcohol dehydrogenase 5 (class III), chi polypeptide)
- ALDH1L1 (aldehyde dehydrogenase 1 family member L1)
- ALG8 (ALG8 alpha-1,3-glucosyltransferase)
- ANAPC5 (anaphase promoting complex subunit 5)
- ANPEP (alanyl aminopeptidase, membrane)
- AP2B1 (adaptor related protein complex 2 subunit beta 1)
- APOE (apolipoprotein E)
- APOOL (apolipoprotein O like)
- ARHGEF3 (Rho guanine nucleotide exchange factor 3)
- ARID4B (AT-rich interaction domain 4B)
- ARIH1 (ariadne RBR E3 ubiquitin protein ligase 1)
- ARMC6 (armadillo repeat containing 6)
- ASB4 (ankyrin repeat and SOCS box containing 4)
- ASB6 (ankyrin repeat and SOCS box containing 6)
- ASF1B (anti-silencing function 1B histone chaperone)
- ASGR1 (asialoglycoprotein receptor 1)
- ASMTL (acetylserotonin O-methyltransferase like)
- ATP11B (ATPase phospholipid transporting 11B (putative))
- ATXN2L (ataxin 2 like)
- AVIL (advillin)
- BBIP1 (BBSome interacting protein 1)
- BCLAF1 (BCL2 associated transcription factor 1)
- BICD1 (BICD cargo adaptor 1)
- C1orf56 (chromosome 1 open reading frame 56)
- C5 (complement C5)
- C9 (complement C9)
- CA14 (carbonic anhydrase 14)
- CARD8 (caspase recruitment domain family member 8)
- CASP1 (caspase 1)
- CASP6 (caspase 6)
- CBLL1 (Cbl proto-oncogene like 1)
- CCL25 (C-C motif chemokine ligand 25)
- CCNE2 (cyclin E2)
- CCNI (cyclin I)
- CD40 (CD40 molecule)
- CDK13 (cyclin dependent kinase 13)
- CFAP410 (cilia and flagella associated protein 410)
- CFH (complement factor H)
- CFHR4 (complement factor H related 4)
- CHST5 (carbohydrate sulfotransferase 5)
- CLDND1 (claudin domain containing 1)
- CLEC10A (C-type lectin domain containing 10A)
- CNOT1 (CCR4-NOT transcription complex subunit 1)
- CNPPD1 (cyclin Pas1/PHO80 domain containing 1)
- CRTAP (cartilage associated protein)
- CYP2J2 (cytochrome P450 family 2 subfamily J member 2)
- DBNDD1 (dysbindin domain containing 1)
- DDX19A (DEAD-box helicase 19A)
- DGCR6L (DiGeorge syndrome critical region gene 6 like)
- DNAJB1 (DnaJ heat shock protein family (Hsp40) member B1)
- DNASE1L2 (deoxyribonuclease 1 like 2)
- DPT (dermatopontin)
- DUSP26 (dual specificity phosphatase 26)
- DYRK2 (dual specificity tyrosine phosphorylation regulated kinase 2)
- ENTPD1 (ectonucleoside triphosphate diphosphohydrolase 1)
- ENTPD4 (ectonucleoside triphosphate diphosphohydrolase 4)
- EPN2 (epsin 2)
- EPRS1 (glutamyl-prolyl-tRNA synthetase 1)
- FGFR2 (fibroblast growth factor receptor 2)
- FHL5 (four and a half LIM domains 5)
- FMO3 (flavin containing dimethylaniline monoxygenase 3)
- FOXRED2 (FAD dependent oxidoreductase domain containing 2)
- FRS3 (fibroblast growth factor receptor substrate 3)
- GADD45A (growth arrest and DNA damage inducible alpha)
- GART (phosphoribosylglycinamide formyltransferase, phosphoribosylglycinamide synthetase, phosphoribosylaminoimidazole synthetase)
- GDI2 (GDP dissociation inhibitor 2)
- GGT1 (gamma-glutamyltransferase 1)
- GGTLC1 (gamma-glutamyltransferase light chain 1)
- GOLGA3 (golgin A3)
- GP9 (glycoprotein IX platelet)
- GTPBP8 (GTP binding protein 8)
- HBEGF (heparin binding EGF like growth factor)
- HDC (histidine decarboxylase)
- HEXB (hexosaminidase subunit beta)
- HHEX (hematopoietically expressed homeobox)
- HLA-B (major histocompatibility complex, class I, B)
- HLF (HLF transcription factor, PAR bZIP family member)
- HNRNPH2 (heterogeneous nuclear ribonucleoprotein H2)
- HSPG2 (heparan sulfate proteoglycan 2)
- ITGA7 (integrin subunit alpha 7)
- KCND3 (potassium voltage-gated channel subfamily D member 3)
- KRT5 (keratin 5)
- MBNL1 (muscleblind like splicing regulator 1)
- MCOLN1 (mucolipin TRP cation channel 1)
- MMP2 (matrix metallopeptidase 2)
- MVB12B (multivesicular body subunit 12B)
- MYO1F (myosin IF)
- NOP14-AS1 (NOP14 antisense RNA 1)
- PCM1 (pericentriolar material 1)
- PKP3 (plakophilin 3)
- PRKAG2 (protein kinase AMP-activated non-catalytic subunit gamma 2)
- PTK2B (protein tyrosine kinase 2 beta)
- PTPRF (protein tyrosine phosphatase receptor type F)
- RPA2 (replication protein A2)
- RPP38 (ribonuclease P/MRP subunit p38)
- SIRT3 (sirtuin 3)
- SND1-IT1 (SND1 intronic transcript 1)
- SOX11 (SRY-box transcription factor 11)
- STAC (SH3 and cysteine rich domain)
- THAP11 (THAP domain containing 11)
- TMEM50A (transmembrane protein 50A)
- TPM1 (tropomyosin 1)
- TUBB6 (tubulin beta 6 class V)
- WNT7A (Wnt family member 7A)
- WSB2 (WD repeat and SOCS box containing 2)
- ZNF813 (zinc finger protein 813)
- ZNF814 (zinc finger protein 814)
- ZNF816 (zinc finger protein 816)
- ZSWIM1 (zinc finger SWIM-type containing 1)

Down-regulated or lower (58):
- DPT (dermatopontin)
- CACNB1 (calcium voltage-gated channel auxiliary subunit beta 1)
- PVR (PVR cell adhesion molecule)
- NRP1 (neuropilin 1)
- SEC22B (SEC22 homolog B, vesicle trafficking protein)
- ADO (2-aminoethanethiol dioxygenase)
- NR2E3 (nuclear receptor subfamily 2 group E member 3)
- FRMPD4 (FERM and PDZ domain containing 4)
- DPM3 (dolichyl-phosphate mannosyltransferase subunit 3, regulatory)
- EBP (EBP cholestenol delta-isomerase)
- KIAA0319L (KIAA0319 like)
- ECPAS (Ecm29 proteasome adaptor and scaffold)
- EPAS1 (endothelial PAS domain protein 1)
- KIF18B (kinesin family member 18B)
- LEPR (leptin receptor)
- B9D2 (B9 domain containing 2)
- AKR1C3 (aldo-keto reductase family 1 member C3)
- HAGH (hydroxyacylglutathione hydrolase)
- SHC1 (SHC adaptor protein 1)
- ALDH9A1 (aldehyde dehydrogenase 9 family member A1)
- CBFA2T2 (CBFA2/RUNX1 partner transcriptional co-repressor 2)
- PREPL (prolyl endopeptidase like)
- ARHGAP33 (Rho GTPase activating protein 33)
- GFAP (glial fibrillary acidic protein)
- COPS8 (COP9 signalosome subunit 8)
- HBB (hemoglobin subunit beta)
- COPZ2 (coat protein complex I subunit zeta 2)
- CLEC1B (C-type lectin domain family 1 member B)
- CDC45 (cell division cycle 45)
- PIGF (phosphatidylinositol glycan anchor biosynthesis class F)
- ABI2 (abl interactor 2)
- ANKRA2 (ankyrin repeat family A member 2)
- ATF4 (activating transcription factor 4)
- EIF1AX (eukaryotic translation initiation factor 1A X-linked)
- CYBB (cytochrome b-245 beta chain)
- NPHS2 (NPHS2 stomatin family member, podocin)
- EXT2 (exostosin glycosyltransferase 2)
- EFCAB11 (EF-hand calcium binding domain 11)
- GAPDH (glyceraldehyde-3-phosphate dehydrogenase)
- FERMT2 (FERM domain containing kindlin 2)
- CCL8 (C-C motif chemokine ligand 8)
- AURKA (aurora kinase A)
- CTSS (cathepsin S)
- CTSZ (cathepsin Z)
- RALB (RAS like proto-oncogene B)
- BCLAF1 (BCL2 associated transcription factor 1)
- HEG1 (heart development protein with EGF like domains 1)
- CCDC25 (coiled-coil domain containing 25)
- CSGALNACT2 (chondroitin sulfate N-acetylgalactosaminyltransferase 2)
- ITCH (itchy E3 ubiquitin protein ligase)
- ATP6V0A1 (ATPase H+ transporting V0 subunit a1)
- VPS26C (VPS26 endosomal protein sorting factor C)
- TMEM231 (transmembrane protein 231)
- NPHS1 (NPHS1 adhesion molecule, nephrin)
- CIAPIN1 (cytokine induced apoptosis inhibitor 1)
- ATG3 (autophagy related 3)
- PTPN22 (protein tyrosine phosphatase non-receptor type 22)
- GPRASP3 (G protein-coupled receptor associated sorting protein family member 3)

Set: CPC013 SKB 24H-BRD-K89558221-10.0
